Gene set: CPC006 NCIH508 6H-BRD-K68548958-20.0
Species: Homo sapiens
Database: Enrichr library LINCS L1000 Chem Pert
Set type: genes differentially expressed after treatment with a drug or compound
Resource: https://clue.io/

Up-regulated or higher (122):
ADARB1 ADCK2 ADCY2 AKIRIN2-AS1 AKR1A1 ALDH1A3 APOA1 ARHGAP28 ARID5B ARL2BP ARMCX6 ASAP2 ASXL2 ATG3 ATP2B4 ATP6V0A1 ATXN2L AURKA AZGP1P1 BMP15 C1QA CAPZA2 CCKAR CEP104 CEP68
CEP97 CHGA CLN8 CLTB CLU CNOT8 COCH COL4A3 CRHR2 DEFB1 DHRS7 DICER1 DNAI2 DR1 DTNA ENSA EPB41L1 EPS8L1 ESR1 FAM149B1 FBXO24 FGA FN1 FOXC2 GAS2
GFPT2 HAVCR1 HEBP1 HSP90B1 HSPG2 HSPH1 HTATSF1 IER3IP1 IFI44L IGHM IL16 IL17RC IL22RA1 IMPG1 INHBE INPP5B ISG20L2 ITIH3 KDM4A KNL1 KRT16 L1CAM LOXL1 MAP2K2 MEIS3P1
MELK MIA2 MTMR7 MYLK MYO1F NALF1 NBR1 NCR3 NEU2 NOL7 NOX4 OGT PATJ PHGDH PLSCR2 PLXDC1 PODNL1 PODXL POLG2 POLR3F POP5 PPFIBP2 PPIA PRKCI PRKG1
PTK2B RFX1 RHOV RNASEH2A RTN3 SEC63 SH3BP5 SLC22A1 SLC29A1 SLC30A10 SLC38A7 SNAPC3 SNHG20 SPINK2 SQLE TERF1 TMEM144 TRAP1 ULK2 VCAM1 WFDC8 XYLB

Down-regulated or lower (107):
- ABCF3 (ATP binding cassette subfamily F member 3)
- ABR (ABR activator of RhoGEF and GTPase)
- ACOT7 (acyl-CoA thioesterase 7)
- ACTG1 (actin gamma 1)
- ADAM17 (ADAM metallopeptidase domain 17)
- ADAM3A (ADAM metallopeptidase domain 3A (pseudogene))
- ADM (adrenomedullin)
- ADRB2 (adrenoceptor beta 2)
- ADSL (adenylosuccinate lyase)
- AKR1C1 (aldo-keto reductase family 1 member C1)
- ALDH4A1 (aldehyde dehydrogenase 4 family member A1)
- ALDH9A1 (aldehyde dehydrogenase 9 family member A1)
- ALDOA (aldolase, fructose-bisphosphate A)
- ALOX5AP (arachidonate 5-lipoxygenase activating protein)
- ALX3 (ALX homeobox 3)
- ANG (angiogenin)
- AOX1 (aldehyde oxidase 1)
- AP3S2 (adaptor related protein complex 3 subunit sigma 2)
- APOC4 (apolipoprotein C4)
- APOOL (apolipoprotein O like)
- AQP1 (aquaporin 1 (Colton blood group))
- ARF4 (ARF GTPase 4)
- ARFGEF1 (ARF guanine nucleotide exchange factor 1)
- ASGR2 (asialoglycoprotein receptor 2)
- ATP2C1 (ATPase secretory pathway Ca2+ transporting 1)
- ATP6V0A2 (ATPase H+ transporting V0 subunit a2)
- ATXN7L1 (ataxin 7 like 1)
- B4GALT1 (beta-1,4-galactosyltransferase 1)
- BACE2 (beta-secretase 2)
- BFAR (bifunctional apoptosis regulator)
- BMAL1 (basic helix-loop-helix ARNT like 1)
- BMP7 (bone morphogenetic protein 7)
- BRCA1 (BRCA1 DNA repair associated)
- BRD4 (bromodomain containing 4)
- BTBD3 (BTB domain containing 3)
- CACNB1 (calcium voltage-gated channel auxiliary subunit beta 1)
- CADM4 (cell adhesion molecule 4)
- CAPRIN2 (caprin family member 2)
- CASP3 (caspase 3)
- CCDC25 (coiled-coil domain containing 25)
- CCDC40 (coiled-coil domain 40 molecular ruler complex subunit)
- CCDC81 (coiled-coil domain containing 81)
- CCL18 (C-C motif chemokine ligand 18)
- CD163 (CD163 molecule)
- CEP83 (centrosomal protein 83)
- CERS4 (ceramide synthase 4)
- CETN3 (centrin 3)
- CHIC2 (cysteine rich hydrophobic domain 2)
- CHKA (choline kinase alpha)
- CHRNG (cholinergic receptor nicotinic gamma subunit)
- CLEC1B (C-type lectin domain family 1 member B)
- COBLL1 (cordon-bleu WH2 repeat protein like 1)
- COPS8 (COP9 signalosome subunit 8)
- CST6 (cystatin E/M)
- CWH43 (cell wall biogenesis 43 C-terminal homolog)
- DAG1 (dystroglycan 1)
- DBP (D-box binding PAR bZIP transcription factor)
- DCP1A (decapping mRNA 1A)
- DCPS (decapping enzyme, scavenger)
- DDB2 (damage specific DNA binding protein 2)
- DLG3 (discs large MAGUK scaffold protein 3)
- DPT (dermatopontin)
- DPYD (dihydropyrimidine dehydrogenase)
- EDA (ectodysplasin A)
- EHD1 (EH domain containing 1)
- EIF1 (eukaryotic translation initiation factor 1)
- ELK1 (ETS transcription factor ELK1)
- FBXW10B (F-box and WD repeat domain containing 10B)
- FHL1 (four and a half LIM domains 1)
- FOS (Fos proto-oncogene, AP-1 transcription factor subunit)
- GABRE (gamma-aminobutyric acid type A receptor subunit epsilon)
- GAS8-AS1 (GAS8 antisense RNA 1)
- GATA3 (GATA binding protein 3)
- GSTZ1 (glutathione S-transferase zeta 1)
- H2BC8 (H2B clustered histone 8)
- HADHB (hydroxyacyl-CoA dehydrogenase trifunctional multienzyme complex subunit beta)
- HGFAC (HGF activator)
- HNRNPH2 (heterogeneous nuclear ribonucleoprotein H2)
- HS2ST1 (heparan sulfate 2-O-sulfotransferase 1)
- ICOS (inducible T cell costimulator)
- IFNA2 (interferon alpha 2)
- INPP1 (inositol polyphosphate-1-phosphatase)
- JADE2 (jade family PHD finger 2)
- KDSR (3-ketodihydrosphingosine reductase)
- LAMA3 (laminin subunit alpha 3)
- LINC00652 (long independently transcribed non-coding RNA 652)
- MAPKAPK2 (MAPK activated protein kinase 2)
- MAPKBP1 (mitogen-activated protein kinase binding protein 1)
- NPRL2 (NPR2 like, GATOR1 complex subunit)
- NUDT21 (nudix hydrolase 21)
- NUS1P3 (NUS1 pseudogene 3)
- PAK6 (p21 (RAC1) activated kinase 6)
- PLPP1 (phospholipid phosphatase 1)
- PRKACA (protein kinase cAMP-activated catalytic subunit alpha)
- RBM6 (RNA binding motif protein 6)
- RECK (reversion inducing cysteine rich protein with kazal motifs)
- RSRP1 (arginine and serine rich protein 1)
- SKIC2 (SKI2 subunit of superkiller complex)
- SLC25A14 (solute carrier family 25 member 14)
- SMNDC1 (survival motor neuron domain containing 1)
- TAF4 (TATA-box binding protein associated factor 4)
- TGFB2 (transforming growth factor beta 2)
- TIMM17B (translocase of inner mitochondrial membrane 17B)
- TMEM132A (transmembrane protein 132A)
- TPD52L2 (TPD52 like 2)
- TSPAN4 (tetraspanin 4)
- ZNF512B (zinc finger protein 512B)
